Organism: Homo sapiens
Source: Harmonizome dataset Tahoe Therapeutics Tahoe 100M Perturbation Atlas
Set type: drug perturbation
Association: gene-drug perturbation associations by differential expression of gene following drug perturbation
Measurement: gene expression by RNA-seq

Increased expression (100):
MEF2A, TRIO, KIAA1217, MTSS1, CEMIP, AHNAK, CLU, MSN, MYH9, FLNB, ENO1, ITCH, RICTOR, KCNMA1, ITGA6, HIVEP3, OGA, TPM3, SLC35F3, PLEC, SMAD3, SULF1, MYO10, DHRS3, RAI14,
FNIP1, NAMPT, HSD17B2, MYOF, PTK2, PDK3, SLC5A3, HSP90AB1, ESYT2, FHIP1A, BLCAP, MACF1, KLF7, KDM6A, KMT2E, PHLDB2, RIN2, ARRDC3, ZNF292, GRB10, SLK, PTPN1, ASPH, SH3PXD2A, ASAP2,
DDX17, PTPRJ, ETS1, ASAP1, SERINC3, TGM2, LAMC2, HERC3, UBA6, AKAP13, ARHGAP29, RAD51B, NCOR2, KCNK1, TIMP3, PODXL, BZW1, YEATS2, JAG1, B4GALT5, ZEB1, PRELID2, KRT17, MBNL2, PSD3,
TNIP1, ADAMTS16, ANKH, GOLGA4, SDC4, DOK5, SLC6A6, STC1, CANX, UBE2V1, EEF1A1, ADAM10, LNPEP, MCL1, DIDO1, FUT8, AKAP9, CUL4B, PPFIBP1, ABTB2, NBAS, PGK1, SEMA4B, LAMC1, APLP2

Decreased expression (100):
CD55, GAPDH, TMSB10, MT2A, H1-0, ARL6IP1, S100A10, INTS6, PDLIM5, ALCAM, RASAL2, IFITM3, PALLD, CD44, ZSWIM6, EGR1, HERC4, PPDPF, LMO7, MBNL1, MT1X, TPT1, SH3BGRL3, SLC38A2, MKI67,
LAMA5, HSPA5, GNB1, RPLP2, CNTNAP3, PTMA, IFITM1, HLA-B, RPLP1, ASPM, OSMR, MARCKS, RRBP1, HMGA2, IGF2, LOC112694756, TOP2A, FTL, FTH1, MORF4L2, RPL12, CENPF, ACTN4, SEMA4A, CAPZB,
CNRIP1, GNAS, CORO2A, RPS13, DUSP6, RPL35A, RAP1B, AOPEP, WNT2B, FBXO11, LMNA, HSPG2, RALY, S100A9, RPS6, LGALS1, S100A4, NUCKS1, SULF2, EIF1, TJP1, NDRG1, RPL32, RPS21, PSMA7,
RPL34, SLC38A1, IER3, FSCN1, SLCO1B3-SLCO1B7, IGFBP4, TBC1D8, RPL8, ZC3HAV1, AGO2, ITSN1, DACH1, DKK1, IFI6, REEP3, S100A11, RPS24, FUS, IFI27, S100A2, CTBP2, YWHAB, HLA-A, RCOR1, VCL

Gene set: Cytarabine (hydrochloride)_Hs 766T
Cytarabine (hydrochloride) perturbation in Hs 766T cell line (Tahoe Therapeutics)
